Gene set: 28d HCB
Species: Rattus norvegicus
Database: Enrichr library TG GATES 2020
Set type: genes differentially expressed in rat or human cells and tissues after a compound
Resource: https://toxico.nibiohn.go.jp/english/

Genes (1239):
2610008E11Rikl Aadac Aadat Abat Abca8a Abcb1a Abcc2 Abcc3 Abcc6 Abcc8 Abcg1 Abcg8 Abhd1 Abhd2 Abhd4 Ablim1 Acaa2 Acacb Acad9 Acadm Acadsb Acat2 Dap Acbd4 Acer2
Ackr3 Ackr5 Aco2 Acot12 Acot9 Acox3 Acp3 Acsl5 Acss2 Acvr1c Acyp2 Adam23 Adamts4 Adgrf5 Adgrg1 Adgrg2 Adgrg6 Adgrl2 Adgrl4 Adgrv1 Adh4 Adhfe1 Adipor2 Adk Adora2a
Adora2b Adrm1 Aen Afap1l2 Afg1l Afm Aga Agmat Agtr1a Agxt Ahctf1 Ajuba Ak2 Ak4 Akap8l Akr1b7 Akr1c14 Akr1c3 Akr1c8 Alas1 Alas2 Aldh1a1 Aldh1a7 Aldh1l1 Aldh1l2
Aldh3a1 Aldh3b1 Aldoa ALDR5 Alg13 Alkbh2 Als2cl Ammecr1l Amy1 Ang Angpt2 Angptl4 Ankh Ankhd1 Ankrd13c Ankrd46 Anks4b Ano7 Anpep Anxa5 Anxa7 Aoc1 Dao Ap1s2 Apbb3 Apex1
Aplnr Apmap Apoa4 Apoa5 Apobec3 Apoc2 Apon App Appl1 Aprt Aqp7 Por Arhgap12 Arhgap24 Arhgap6 Arhgef19 Arhgef28 Arl6 Arl6ip1 Armc1 Armcx4 Arpin Arpp19 Arsb Arsk
Arsl As3mt Asah1 Asah2 Asf1a Asgr2 Asns Aspg Atp1a1 Atp2a2 Atp2b2 Atp2c1 Atp5if1 Atp6v1g1 Atrn Atxn1l Atxn2 Atxn7l1 Avpi1 B3galt4 B4galnt1 B4galt1 Baat Bambi Bbox1
Bbs2 Bckdhb Bcl6b Bcr Bdh1 Bdp1 Bex3 Bhlhe40 Bltp1 Bmf Bmp4 Bmp6 Bola3 Brd4 Bst2 Btbd3 Bud23 C18h18orf54 C1qtnf1 C2cd2 C2cd2l C2h4orf46 C4h2orf68 C5h1orf210 C5l1
C8h11orf52 C8h11orf65 Ca14 Ca2 Ca3 Ca4 Cabcoco1 Cacna1f Cadps2 Calml4 Capn2 Caprin2 Carhsp1 Casp4 Cavin3 Cbfa2t3 CBM2 Cc2d1b Ccdc107 Ccdc28b Ccdc85c Ccdc9b Ccl21 Ccnb2 Ccnd1
Ccndbp1 Ccnl2 Ccno Cd14 Cd163 Cd276 Cd320 Cd9 Cdc50b Cdca7 Cdh11 Cdk2 Cdkl2 Cdkn1a Cdkn3 Cdo1 Cdt1 Cdyl2 Cebpd Cebpz Cemip Cenpm Cenpv Cep104 Cep15
Cep152 Cep170 Cep76 Cers6 Cetn4 Cgn Ch25h Chac2 Chd9 Chka Chmp4c Chpt1 Ciao2b Cib2 Cimap1b Cinp Cited2 Cldn10 Cldn14 Cldn25 Clic1 Clic2 Clip2 Cltb Clybl
Cma1 Cmpk2 Cmtm6 Cmya5 Cnn2 Cobll1 Col13a1 Col14a1 Col4a1 Col4a2 Col4a5 Col5a2 Comtd1 Coq10a Coq8a Coro1c Cox17 Cpa3 Cpt1a Creg1 Creld2 Crem Crim1 Crip2 Crybg2
Crym Csad Csf2rb Csnk1d Csrp1 Csrp2 Ctdspl2 Ctf1 Ctnna2 Ctnnbip1 Ctps1 Ctsd Ctsl Cxadr Cxcl12 Cxcl13 Cxcl9 Cyfip2 Cyp17a1 Cyp1a1 Cyp1a2 Cyp1b1 Cyp26b1 Cyp2a1 Cyp2a2
Cyp2d3 Cyp2d4 Cyp2f4 Cyp2j3 Cyp2t1 Cyp2u1 Cyp3a2 Cyp3a23-3a1 Cyp4a8 Cyp4b1 Cyp4f6 Cyp4v3 Cyp51 Cystm1 Cyth1 Daam1 Dab1 Dcn Ddb2 Ddhd1 Ddi2 Ddx6 Dennd2a Dennd2d Dhrs7
Dio1 Dipk2a Dkk3 Dlgap1 Dpp6 Dpp7 Dpyd Dpysl3 Dstl1 Dusp1 DYNLT1A Dynlt3 Dyrk2 Ecscr Edc3 Edem1 Eea1 Eef1akmt2 Eeig2 Efna5 Egfl7 Egln3 Ehbp1 Ehd4 Lbp
Eid1 Eif1ax Eif1b Eif2b3 Eif4ebp1 Eif4ebp3 Eif4g2 Elapor1 Elovl5 Elovl6 Emc1 Emilin1 Eml4 Enc1 Enpp1 Epcam Ephb6 Ephx1 Erg28 Ergic1 Ermp1 Ero1b Erp44 Esam Esm1
Esrrg Etfdh Etnk2 Ets2 Extl1 Ezh2 F2r Fabp12 Fabp4 Fabp7 Fahd1 Fam117b Fam171a1 Fam180a Fam220a Fam43a Fam89a Fastkd5 Fblim1 Fbn1 Fbp1 Fbxl17l1 Fbxo30 Fbxo33 Fbxo46
Fbxo8 Fbxo9 Fcgr2b Fchsd2 Fcna Fcnb Fcrla Fdft1 Fga Fgf1 Fgf23 Fgfr2 Fgfr3 Fgfr4 Fggy Flvcr2 Flywch1 Fmo3 Fmo5 Fn3k Foxa3 Foxh1 Foxn3 Foxo3 Frat2
Fxyd5 Fzr1 G0s2 Gaa Gadd45a Gadd45b Galnt18 Galnt4 Gas5 Gas6 Gchfr Gdf11 Gfap Gfra1 Ggct Ggt1 Ghitm Ghrl Gja4 Gja5 Gjd3 Gldc Glod5 Glrx2 Gls2
Glud1 Glyctk GM13377 GM20498 GM44505 Gnai2 Gnai3 Gnat3 Gne Gnmt Golim4 Golm1 Got1 Gpat4 Gpatch4 Gpbp1 Gpc4 Gpd1l Gpld1 Gprasp2 Gprasp3 Gprc5c Gpt2 Gpx2 Grb10
Grin2c Grk5 Grtp1 Gsr Gsta3 Gsta4 Gstm3 Gstm4 Gstp1 Gucd1 Gucy1a1 Gucy1b2 Gulo Gys2 H1f0 H2al2l H2AW H6pd Hacd1 Hacl1 Hagh Hao1 Hao2 Hbb-b1 Hdac2
Hdc Hdhd3 Hebp2 Heca Hectd1 Herc6 Herpud1 Hexim1 Hibch Hlcs Hmgcr Hmgcs2 Hmox1 Hnf4a Hoga1 Homer1 Hook1 Hprt1 Hpse Hs3st1 Hscb Hsd11b1 Hsd11b2 Hsd17b10 Hsd17b13
Hsd17b2 Hspb1 Htatip2 Htra1 Hyal2 Hycc2 Hykk Hyls1 Hyou1 Iars2 Ibtk Ica1 Icam1 Id1 Id4 Idi1 Ifi27l2a Ifit2 Ifit3 Ifitm3 Ifnar2 Igf2bp3 Igfals Igfbp1 Igfbp3
Igfbp5 Igfbp7 IGHM Il1r1 Il2rg Il4r Il6r Il6st Ildr2 Impact INF2Q Inhba Inhbb Inhbc Inhbe Ipo11 Irf6 Irf7 Irs3 Irx1 Isg15 Isg20 Islr Itga6 Itga7
Itgb3 Itgb5 Itih1 Ivns1abp Jak3 Jam2 Jcad Josd2 Junb Kat2b Elk3 Kcnj15 Kcnj8 Kcns3 Kdm1b Kdr Khk Kiaa0040 Kif3c Kifc3 KIS2 Klf2 Klf4 Klf9 Krt18
Krt23 Krt4 Krt79 Krt87 Kxd1 Kyat3 Kynu L2hgdh L3mbtl3 Large1 Larp1b Lat Lcat Lclat1 Lcmt1 Ldaf1 Ldha Lgals3 Lgals3bp Lgalsl Lifr Lima1 Limk2 Lims2 Lipc
Lmo7 LOC100909928 LOC100910424 LOC100911506 LOC100911806 LOC100912602 LOC102546432 LOC102546766 LOC102549726 LOC102550606 LOC102554026 LOC102554630 LOC102555109 LOC102555644 LOC102557498 LOC134484068 LOC501038 LOC684841 Lox Loxl2 Lpl Lrat Lrig1 Lrp11 Lrp2
Lrp3 Lrp5 Lrp6 Lrpap1 Lrrc28 Lrrc32 Lrsam1 Lrtm2 Ltbp4 Lyplal1 Lyrm2 Lysmd2 Lysmd3 Lysmd4 Lyst Mad1l1 Maff Malsu1 Man1a2 Manba Maoa Map2k6 Map3k20 Mapkapk2 Mark3
Mavs Mbnl1 Mbtd1 Mcam Mcee Mcm10 Mcoln1 Mcpt1 Mdfic Mdm2 Me1 Me2 Me3 Mecr Mest Metap1d Mfsd2a Mgat2 Mgat4b Mgll Mgst2 Mims2 Mmgt1 Mmp2 Mms22l
Mnd1 Mospd2 Mov10 Mppe1 Mpst Mreg Mroh7 Mrpl17 Mrpl49 Mrps18b Mrps33 Msi2 Msmo1 Mst1 Mt2 Mterf2 Mtfr1 Mtmr10 Mtmr7 Mup4l1 MUP8 Mvd Mx2 Myadm Myh7b
Mylk Myo10 Myo1b Myo6 N4bp2 Nags Nampt Nap1l1 Narf Nasp Nat8 Nbn Ndrg2 Nectin2 Nectin3 Neurl3 Nfe2 Nfe2l1 Nfia Nfib Nfix Nfyb Nif3l1 Nim1k Nipal2
Nmnat3 Nnmt Nol3 Nox4 Slc66a2 Npdc1 Nr1i2 Nr3c1 Nrbp2 Nrep Nrg1 Nrtn Nsdhl Nt5e Nucb2 Nutf2 Nxt2 Oaf Oas1a Oasl2 Obi1 Obp3 Odc1 Odf2l Olfml3
Olr59 Oplah Opn3 Optn Omd Osbpl3 Osbpl8 P2rx7 P2ry2 Pabpc1l2a Pak1ip1 Pald1 Pals2 Papss2 Paqr7 Paqr9 Parp1 Parva Pcdh17 Pced1b Pck1 Pcolce Pdcd7 Pdcl3 Pdhx
Pdk1 Pdk2 Pdzph1 Peli2 Pelo Pemt Penk Per2 Pex39 Pgm1 Pgs1 Phlda3 Phtf1 Pi4k2b Pigu Pik3c2g Pira2 Pithd1 Pitrm1 Pkia Pklr Pkp4 Pla2g12a Plaat3 Plekhb1
Plekhf1 Plekho1 Plin2 Plin3 Plpp3 Pm20d1 Pm20d2 Pmepa1 Pmm1 Pnisr Pnkd Pold3 Pold4 Polr3g Ppan Ppcdc Ppia Ppm1b Ppm1j Ppm1l Ppp1r14a Ppp1r2 Ppp1r3b Ppp2r1b Ppp2r5c
Ppp2r5e Ppp4r2 Pptc7 Pradc1 Praf2 Prcd Prcp Prkaa2 Prkab1 Prkd3 Prlr Prodh1 Prpsap1 PRSS43 Prxl2b Psat1 Psma1 Psma4 Psma7 Psmb3 Psmb4 Psmd13 Psmd14 Psmd2 Pter
Ptgr2 Ptpdc1 Ptpn12 Ptprd Ptprf Ptprk Ptprs Pttg1ip Pxylp1 Pygl Qprt R3hdm2 Rab11fip5 Rab1b Rab40b Rad23a Rad51b Ralb Ramp2 Ranbp6 Rangrf Raph1 Rassf6 Rassf8 Rb1
Rbfa Rbm38 Rbm48 Rbp7 Rcl1 Rcn1 Rcn2 Rdh5 Rdx Reep1 Reep6 Rell1 Rexo2 Rfxap RGD1559600 Rgs16 Rgs3 Rgs4 Rgs5 Rhbdf1 Rhobtb1 Rhot1 Ripk4 Ripply1 Rmdn2
Rnase4 Rnaseh2c Rnd3 Rnf14 Rnf141 Rnf144a Rnf144b Rnf207 Rnf39 Rnpepl1 Rpa1 Rpl12 Rpl23a Rps6ka3 Rras Rrs1-ps9 Rsad2 Rsrp1 Rtn4 Rtn4rl1 Rufy3 S1pr1 Sbspon Sc5d Scn3b
Scpep1 Scrn2 Scyl3 Sdc4 Sds Sebox Sec14l2 Sec22a Sec63 Sel1l Selenbp1 Selenoi Selenom Selenon Sema3c Sephs1 Sephs2 Serf1 Serinc5 Serpinb1a Serpinb9 Sesn2 Setd4 Sez6 Sfmbt2
Sh2b2 Sh3bp5 Sh3gl3 Shank3 Shb Shisa3 Shisa5 Shroom1 Siglecf Sik2 Siral2 Skil Slc10a1 Slc10a2 Slc13a4 Slc16a1 Slc16a13 Slc17a1 Slc17a2 Slc17a3 Slc19a2 Slc1a2 Slc1a4 Slc22a17 Slc22a30
Slc22a7 Slc22a8 Slc25a13 Slc25a15 Slc25a16 Slc25a25 Slc25a35 Slc25a48 Slc26a1 Slc2a2 Slc30a10 Slc31a1 Slc33a1 Slc35a3 Slc35e3 Slc37a1 Slc37a4 Slc38a3 Slc38a4 Slc39a7 Slc39a8 Slc3a2 Ca1 Slc41a2 Slc43a1
Slc44a2 Slc46a1 Slc48a1 Slc4a4 Slc66a3 Slc6a13 Slc6a6 Slc7a2 Slc7a5 Slco1a4 Slco1a6 Slco2b1 Slpi Smap2 Smim22 Smndc1 Smoc1 Smpd3 Smtn Snap29 Snrpb2 Snx10 Snx24 Socs3 Sorl1
Sox17 Sox18 Spin2b Spin4 Spink1 Spon2 Spsb4 Sptbn2 Sqle Sqstm1 Srd5a1 Sri Srpx Srsf1 Srxn1 Ssx2ip St3gal1 St6gal1 St6galnac3 St6galnac4 St8sia1 Stac3 Stag2 Stambpl1 Stard3nl
Stard5 Stat3 Stbd1 Steap3 Stim2 Stk16 Stk40 Stn1 Stx2 Stxbp1 Stxbp6 Styxl1 Sucla2 Sulf2 Sult1c2a Sult2a6 Sumf2 SUPT3 Syf2 Syne1 Synpo Tacc1 Tacr1 Taf1d Tank
Tapbp Tbccd1 Tbcel Tbl1xr1 Tcf21 Tcp11l2 Tdp1 Tef Tent4a Tent5c Tet3 Tfcp2 Tfec Tfpi Tfrc Tgfbi Tgfbr1 Tgm1 Tgoln2 Them7 Thop1 Tie1 Timm10b Timp1 Timp3
Tinagl1 Tkfc Tlcd1 Tle3 Tm2d1 Tm2d3 Tm7sf2 Tm7sf3 Tma16 Tmem106b Tmem140 Tmem144 Tmem163 Tmem204 Tmem37 Tmem38b Tmem62 Tmem86a Tmem88 Tnfaip3 Tnfrsf21 Tnfrsf26 Tnfrsf9 Tnfsf13 Tom1l2
Tor1b Tor3a Tp53inp2 Tpm3 Tpmt Tppp Tpst1 Trak1 Trappc11 Trhde Trib3 Trim2 Trim24 Trim36 Trim37 Trmt10a Tsc22d1 Tsc22d3 Tsku Tspan12 Tspan7 Tspyl4 Tsr1 Tusc3 Txnrd1
Uaca Ube2h Ubl4a Ubxn2a Ufd1 Ugcg Ugdh Uggt1 Ugp2 Ugt2a1 Ugt2b1 Ugt2b34 Ugt2b34l1 Unkl Upp1 Usf2 Usp14 Usp18 Usp2 Usp38 Usp9x Vav2 Veph1 Vipr1 Vps13b
Vps26a Vps37b Vwf Wbp1l Wdtc1 Wfdc21 Wipi1 Wipi2 Wwp1 Xiap Xk Xpo7 Xylt2 Yipf1 Yipf3 Ypel3 Ythdf2 Zbtb20 Zbtb38 Zcchc24 Zdhhc2 Zdhhc23 Zfand2a Zfc3h1 Zfp189
Zfp260 Zfp266 Zfp354a Zfp36l2 Zfp467 Zfp68 ZFP740 Zkscan3 Zmiz2 Znrf2 Zpr1 Zscan5b Zwint
